progesterone-2426
Homo sapiens, Harmonizome dataset CMAP Signatures of Differentially Expressed Genes for Small Molecules

Set type: small molecule perturbation
Association: gene-small molecule associations by differential expression of gene following small molecule perturbation
Measurement: gene expression by microarray

Increased expression (99):
MAGEB3, TMPRSS6, EPS15L1, SH3TC1, RPH3A, IL5RA, HPGD, FEZ1, RASAL2, IL24, NUDT3, CSF1, BUB1, DHRS12, SCAMP5, KLF3, TJP1, TLR8, ABCG1, INO80B, MAOA, EWSR1, TUT4, MAPRE3, SEMA6D,
HOMER2, LILRA1, PDPN, SCUBE2, NEURL1, PAPSS2, HFE, PLPPR1, FABP3, ARHGDIA, CD44, UTP18, B9D1, STAG3L4, INCENP, APBA2, EED, SVEP1, SDS, ZMYND8, MATN1, GALNT3, CDC42, CYP1A2, MDFIC,
TFF2, BMP8B, NFKBIB, WWP2, EPM2A, SLC22A5, CEACAM5, ESRRA, PTPRK, ABCA1, CCDC33, F2RL1, KYNU, MPDZ, ADGRG3, PURG, FUT7, MRC2, PRAMEF10, MAPK14, CLCA1, GPR153, TBX2, ADD2, KIF1A,
ALOX5, SLC16A4, S100A13, EPS8L1, THBS1, GRSF1, IL1RAP, COL4A2, HOXA10, LRRC41, DTNB, RAB13, TP53I11, DRD2, GEMIN7, ELOA2, MAL, HNRNPF, MYL10, GJA9, GABRR2, BORCS6, FKBP14, SPDEF

Decreased expression (98):
- ADM (adrenomedullin)
- ADRB2 (adrenoceptor beta 2)
- AMFR (autocrine motility factor receptor)
- ARG1 (arginase 1)
- ARHGEF10L (Rho guanine nucleotide exchange factor 10 like)
- ATF3 (activating transcription factor 3)
- BNIP3 (BCL2 interacting protein 3)
- BNIP3L (BCL2 interacting protein 3 like)
- BRAF (B-Raf proto-oncogene, serine/threonine kinase)
- CD1D (CD1d molecule)
- CD69 (CD69 molecule)
- CDKN1A (cyclin dependent kinase inhibitor 1A)
- CEL (carboxyl ester lipase)
- CENPT (centromere protein T)
- CHAC1 (ChaC glutathione specific gamma-glutamylcyclotransferase 1)
- CHRNA10 (cholinergic receptor nicotinic alpha 10 subunit)
- CLGN (calmegin)
- COL9A2 (collagen type IX alpha 2 chain)
- CX3CR1 (C-X3-C motif chemokine receptor 1)
- CYTIP (cytohesin 1 interacting protein)
- DHRS3 (dehydrogenase/reductase 3)
- DKK2 (dickkopf Wnt signaling pathway inhibitor 2)
- DYNC2H1 (dynein cytoplasmic 2 heavy chain 1)
- EEIG1 (estrogen-induced osteoclastogenesis regulator 1)
- EGLN1 (egl-9 family hypoxia inducible factor 1)
- ENO2 (enolase 2)
- FAM204A (family with sequence similarity 204 member A)
- FCGR2B (Fc gamma receptor IIb)
- FGF23 (fibroblast growth factor 23)
- FGL1 (fibrinogen like 1)
- FKBP9 (FKBP prolyl isomerase 9)
- FOXD1 (forkhead box D1)
- GAA (alpha glucosidase)
- GNRH1 (gonadotropin releasing hormone 1)
- GPNMB (glycoprotein nmb)
- GPRC5C (G protein-coupled receptor class C group 5 member C)
- GYS1 (glycogen synthase 1)
- HDAC9 (histone deacetylase 9)
- HILPDA (hypoxia inducible lipid droplet associated)
- HP (haptoglobin)
- IMPDH1 (inosine monophosphate dehydrogenase 1)
- KDM3A (lysine demethylase 3A)
- LIMD2 (LIM domain containing 2)
- LIME1 (Lck interacting transmembrane adaptor 1)
- LIN7B (lin-7 cell polarity scaffold B)
- MAGEH1 (MAGE family member H1)
- MEGF8 (multiple EGF like domains 8)
- MIR22HG (MIR22 host gene)
- MUL1 (mitochondrial E3 ubiquitin protein ligase 1)
- NCKAP1L (NCK associated protein 1 like)
- NDE1 (nudE neurodevelopment protein 1)
- NDRG1 (N-myc downstream regulated 1)
- NEDD9 (neural precursor cell expressed, developmentally down-regulated 9)
- NSUN6 (NOP2/Sun RNA methyltransferase 6)
- NTSR1 (neurotensin receptor 1)
- OCEL1 (occludin/ELL domain containing 1)
- OPLAH (5-oxoprolinase, ATP-hydrolysing)
- OVGP1 (oviductal glycoprotein 1)
- P4HA1 (prolyl 4-hydroxylase subunit alpha 1)
- PAFAH1B2 (platelet activating factor acetylhydrolase 1b catalytic subunit 2)
- PARP16 (poly(ADP-ribose) polymerase family member 16)
- PDGFD (platelet derived growth factor D)
- PFKFB3 (6-phosphofructo-2-kinase/fructose-2,6-biphosphatase 3)
- PHACTR1 (phosphatase and actin regulator 1)
- PHC1 (polyhomeotic homolog 1)
- PNOC (prepronociceptin)
- PPFIA4 (PPFI scaffold protein A4)
- PRKCZ (protein kinase C zeta)
- PTDSS2 (phosphatidylserine synthase 2)
- RGS13 (regulator of G protein signaling 13)
- RGS2 (regulator of G protein signaling 2)
- RHBDF2 (rhomboid 5 homolog 2)
- RHOBTB2 (Rho related BTB domain containing 2)
- RLF (RLF zinc finger)
- SCG5 (secretogranin V)
- SETD1A (SET domain containing 1A, histone lysine methyltransferase)
- SIDT1 (SID1 transmembrane family member 1)
- SLC2A5 (solute carrier family 2 member 5)
- SLC6A8 (solute carrier family 6 member 8)
- SPP1 (secreted phosphoprotein 1)
- TAB1 (TGF-beta activated kinase 1 (MAP3K7) binding protein 1)
- TFAP4 (transcription factor AP-4)
- THBS3 (thrombospondin 3)
- TICAM1 (TIR domain containing adaptor molecule 1)
- TIMP2 (TIMP metallopeptidase inhibitor 2)
- TMEM45A (transmembrane protein 45A)
- TRAF1 (TNF receptor associated factor 1)
- TRANK1 (tetratricopeptide repeat and ankyrin repeat containing 1)
- TRAPPC14 (trafficking protein particle complex subunit 14)
- TRIM36 (tripartite motif containing 36)
- TRPV6 (transient receptor potential cation channel subfamily V member 6)
- TTLL1 (TTL family tubulin polyglutamylase complex subunit L1)
- UCN (urocortin)
- UNC13B (unc-13 homolog B)
- VGLL4 (vestigial like family member 4)
- ZNF395 (zinc finger protein 395)
- ZNF552 (zinc finger protein 552)
- ZNF747 (zinc finger protein 747)
